# Spiradoline

Organism: Homo sapiens
Source: Enrichr library LINCS L1000 Chem Pert Consensus Sigs
Set type: genes differentially expressed after treatment with a drug or compound
Resource: https://maayanlab.cloud/sigcom-lincs/#/Download

Up-regulated or higher (246):
SLC3A1, PKIA, LYN, GFPT2, TFPI2, TRMT2B, NMU, ZNF589, IDE, ARHGAP32, TNNC2, COL6A1, RAD23B, PLS3, ZIC1, PBX1, PCSK1, MGLL, ADGRG6, HNRNPH1, ADAMDEC1, ACTN2, ADIRF, DNAJB6, TNNI2,
FABP4, CD36, TMEM158, EIF5A, IL13RA2, ABCA8, ANPEP, SELENOP, RRS1, MYOT, TFPI, PPP3R1, SSBP2, TNNC1, NUTF2, MT1X, STXBP2, SNX7, PRR7, COQ8A, MTCL1, ANXA1, DPYSL3, LYZ, SGCG,
LMO2, KLF4, PCK1, SRPX, GPRC5B, OGN, ACKR3, GPC3, PLAGL1, PMEL, WWTR1, CRP, PRG4, CST3, GALNT12, TUBB2B, PYGM, PDE8B, NPY1R, PLAC8, EPHX1, LPL, PHC1, ID3, CSF2RB,
CIDEC, ADH1B, WLS, MYBL1, NCKAP1L, TLN1, RUBCNL, MYL1, TMSB15A, CSRP3, HEY1, HNRNPL, MT1H, MPZL2, GPX3, FABP7, CKM, NANOG, HSD17B2, MT1G, FGF13, CPVL, PASK, SLN, ADM,
IDO1, NRN1, PADI2, MARCKSL1, IGFBP5, LAMA4, IFI6, KLHL41, CAV1, CD40, FHL1, HMGN1, CYP27B1, CD38, ALDH1A2, PLPP3, DDX21, RBP4, CYP1B1, PLCB1, VCL, XRCC2, EFEMP1, SPINK2, PRR15L,
PODXL, LDB2, SNX10, SEMA3C, PRKCQ, PHLDA2, AK4, AKR1C3, FSTL1, TPM3, OPHN1, ACTA1, CREB5, MSX1, RHOBTB3, PLOD2, RGS13, ID1, DCT, MB, AZGP1, CXCL12, SCD5, CASP2, ADA2,
THBS4, ALDH5A1, LRRC17, SPARC, LMNB1, MGP, APOA1, PPP1R3C, CFI, GDF3, GNG10, SLC5A6, MAMLD1, CTSH, SEL1L3, MYL2, HYAL1, PPP1R1A, SAMD4A, SERPINA1, PLBD1, ENO3, HHEX, LIN28A, TNMD,
PRAME, CPE, PLIN1, MECOM, IFITM3, TNFAIP6, VWF, FUS, TAGLN2, IL2RG, APOH, HOXA10, KYNU, ACADM, MYH2, MEOX2, CKB, CCN5, HELLS, CRABP1, CNN3, CRYBG1, PROM1, MT1E, LSP1,
LEFTY1, SLC37A4, ACO1, IMPA2, SLC26A3, CHRDL1, TLR4, LUM, TSPAN13, PLA2G2A, MARCKS, EREG, ADGRL2, SIRT3, ACTB, EPB41L4B, MYOZ2, APOLD1, ADIPOQ, SOX11, EIF2S3, PLN, TPM2, EEF1A2, TP53,
DLK1, PTGIS, AFP, AKAP7, CCL19, SELENOW, SORBS1, PDGFD, NDN, ID4, GNAS, MYBPC1, BLNK, F3, OLFM4, JCHAIN, SCNN1A, MAF, TAF15, ALDH1A1, APOB

Down-regulated or lower (247):
PTS, TCN1, AKR7A3, FAT2, BMP4, PLK2, HMGCS1, MYRF, NEFM, SNAP25, FOXC1, SDS, HSPA2, MSLN, UTP14A, AQP4, TMEM100, SLC27A5, AZU1, PRTN3, CALML3, HLA-DPB1, MXI1, GREM1, LAMA3,
SQOR, EMILIN1, DUSP2, PCK2, CYP24A1, PPP3CA, NFATC3, CLNS1A, EHD3, DPEP1, HMOX1, NR4A2, ENC1, SIK1, CDKN1A, TAOK3, ASXL2, DDX3Y, UPK1B, COMP, CLIC4, RIMBP2, KRT7, SORBS2, MAGED1,
CHGB, MMP10, DACH1, CCND2, KLF13, GALNT14, MX1, STIP1, KBTBD11, SERPINI1, VCAM1, STAP2, CCT3, COG7, HSPA8, HLA-DRB1, DDIT3, HLA-DPA1, COG2, CRIP1, ELANE, ABCG2, SRGN, PAEP, MAD1L1,
SLAMF7, SLC7A11, SLC30A1, PITX1, CGRRF1, CXCL3, SPP1, MYLK, CDH11, LCN2, IFI27, PQBP1, STIMATE, CST1, CHL1, MAP9, TPPP3, PPP1R16B, APLP1, SIX2, HP, HACD3, MXD4, JMJD6, CTBP2,
HSPA4L, TENM4, COL10A1, GPX1, IRS2, DNAJB9, IDI1, PUF60, TSC22D4, XBP1, IKZF1, CLEC11A, NAT1, RORA, SMAD7, ZBED2, CNPY2, CDR2L, DUSP5, MSMB, SEMA3B, NTRK2, ZDHHC11, SIGLEC15, TOB1,
KRT14, CREB3L2, CLGN, KCNK3, VDR, SPRR3, FGF1, ANO1, KRT17, RIMS2, PIEZO1, NUPR1, KRT5, ETNPPL, ETV4, CYTIP, NTM, ATF4, IGF2BP3, NXN, OGFRL1, BPGM, SLPI, LTF, IBSP,
INSL4, KLK10, ITM2C, S100A2, SUSD4, KRT6B, SMARCD3, CXCL1, IRF9, BBOX1, NPAS2, INHBA, MUC4, FRMD4B, ZKSCAN1, KRT16, GAB2, NEU1, OSER1, ASCC2, CHMP6, MOK, RGS1, DNAJC6, EIF1AY,
METTL9, SERPINB4, KLK8, PDGFA, NMNAT2, SPON2, OPLAH, EGR1, TBX3, RAPGEF2, EVI2A, AGL, SYT1, MRPS2, FDXR, WNT5B, WT1, HTATIP2, TCF21, DSE, GALNT3, DSG3, IGFBP4, TGM1, WASHC4,
AMDHD2, NBAS, SHMT2, SORL1, TBC1D8, HLA-DRA, SPRR2B, CCL4, TRPV2, KCNAB2, GPRC5C, TBXA2R, TMEM131, DSP, DSC3, MAST4, TXNDC9, CMC2, CXCL8, ATP6V0D1, ITPR1, SKI, KDM5D, GAS6, CNOT4,
NPC1, IFT20, C1GALT1, GRAMD1B, CKS2, RRAGC, AIP, CUTA, CXCL2, LAMP5, SAP30, SUGCT, TRIM29, LAMC2, GALNT1, SLC1A4, WTAP, RUNX3, KRT6A, TIMM17B, RHOF, KLK6
